Gene set: 5194442-6599
Species: Homo sapiens
Database: Harmonizome dataset CMAP Signatures of Differentially Expressed Genes for Small Molecules
Set type: small molecule perturbation
Association: gene-small molecule associations by differential expression of gene following small molecule perturbation
Measurement: gene expression by microarray

Increased expression (99):
- CSF1 (colony stimulating factor 1)
- GOSR2 (golgi SNAP receptor complex member 2)
- WDR48 (WD repeat domain 48)
- ZNF606 (zinc finger protein 606)
- DNAJB5 (DnaJ heat shock protein family (Hsp40) member B5)
- SCAPER (S-phase cyclin A associated protein in the ER)
- FSTL3 (follistatin like 3)
- ARTN (artemin)
- PDGFB (platelet derived growth factor subunit B)
- SLC25A17 (solute carrier family 25 member 17)
- CDC42BPA (CDC42 binding protein kinase alpha)
- HLA-F (major histocompatibility complex, class I, F)
- CBR3 (carbonyl reductase 3)
- BAHCC1 (BAH domain and coiled-coil containing 1)
- AUTS2 (activator of transcription and developmental regulator AUTS2)
- SOWAHC (sosondowah ankyrin repeat domain family member C)
- C14orf93 (chromosome 14 open reading frame 93)
- ING1 (inhibitor of growth family member 1)
- CEP104 (centrosomal protein 104)
- QKI (QKI, KH domain containing RNA binding)
- TCP10L3 (t-complex 10 like 3 (pseudogene))
- SQSTM1 (sequestosome 1)
- RGS3 (regulator of G protein signaling 3)
- MAP3K8 (mitogen-activated protein kinase kinase kinase 8)
- PLEKHO2 (pleckstrin homology domain containing O2)
- OSGIN1 (oxidative stress induced growth inhibitor 1)
- POFUT1 (protein O-fucosyltransferase 1)
- YIPF2 (Yip1 domain family member 2)
- ADAM22 (ADAM metallopeptidase domain 22)
- HMOX1 (heme oxygenase 1)
- AKR1C1 (aldo-keto reductase family 1 member C1)
- DST (dystonin)
- ZNF287 (zinc finger protein 287)
- SIRPA (signal regulatory protein alpha)
- MED22 (mediator complex subunit 22)
- DMC1 (DNA meiotic recombinase 1)
- RAB11FIP3 (RAB11 family interacting protein 3)
- PDE4DIP (phosphodiesterase 4D interacting protein)
- DNM2 (dynamin 2)
- H4C4 (H4 clustered histone 4)
- MPP3 (MAGUK p55 scaffold protein 3)
- APLP1 (amyloid beta precursor like protein 1)
- KCNAB2 (potassium voltage-gated channel subfamily A regulatory beta subunit 2)
- SLC7A11 (solute carrier family 7 member 11)
- RPS6KA5 (ribosomal protein S6 kinase A5)
- TNFSF9 (TNF superfamily member 9)
- DNAJB4 (DnaJ heat shock protein family (Hsp40) member B4)
- VAMP2 (vesicle associated membrane protein 2)
- TNFRSF10B (TNF receptor superfamily member 10b)
- ADARB1 (adenosine deaminase RNA specific B1)
- SIRAL2 (SIR2 antiphage like 2)
- TMEM161A (transmembrane protein 161A)
- DDR1-DT (DDR1 divergent transcript)
- HLA-G (major histocompatibility complex, class I, G)
- TCTN1 (tectonic family member 1)
- MAFG (MAF bZIP transcription factor G)
- HMGXB3 (HMG-box containing 3)
- AKR1C2 (aldo-keto reductase family 1 member C2)
- CLCF1 (cardiotrophin like cytokine factor 1)
- TRIM16 (tripartite motif containing 16)
- RPS4Y1 (ribosomal protein S4 Y-linked 1)
- HSPA6 (heat shock protein family A (Hsp70) member 6)
- ZNF365 (zinc finger protein 365)
- KDM4B (lysine demethylase 4B)
- GNAZ (G protein subunit alpha z)
- GABBR1 (gamma-aminobutyric acid type B receptor subunit 1)
- INPP4A (inositol polyphosphate-4-phosphatase type I A)
- PLCD1 (phospholipase C delta 1)
- HGSNAT (heparan-alpha-glucosaminide N-acetyltransferase)
- JUN (Jun proto-oncogene, AP-1 transcription factor subunit)
- ZBTB17 (zinc finger and BTB domain containing 17)
- LIG3 (DNA ligase 3)
- CCDC22 (CCC complex scaffolding subunit CCDC22)
- ZNF79 (zinc finger protein 79)
- PIK3CD (phosphatidylinositol-4,5-bisphosphate 3-kinase catalytic subunit delta)
- SCAMP1 (secretory carrier membrane protein 1)
- TXNRD1 (thioredoxin reductase 1)
- STYK1 (STY kinase 1)
- MIR22HG (MIR22 host gene)
- MTHFD2L (methylenetetrahydrofolate dehydrogenase (NADP+ dependent) 2 like)
- AKR1C3 (aldo-keto reductase family 1 member C3)
- GCLM (glutamate-cysteine ligase modifier subunit)
- ITGA5 (integrin subunit alpha 5)
- CASP3 (caspase 3)
- RNF2 (ring finger protein 2)
- ABCC3 (ATP binding cassette subfamily C member 3)
- FDPS (farnesyl diphosphate synthase)
- PAPOLA (poly(A) polymerase alpha)
- TYMS (thymidylate synthetase)
- DHX34 (DExH-box helicase 34)
- SPTBN1 (spectrin beta, non-erythrocytic 1)
- ARHGAP45 (Rho GTPase activating protein 45)
- ESRRA (estrogen related receptor alpha)
- KCNH2 (potassium voltage-gated channel subfamily H member 2)
- NCAPH2 (non-SMC condensin II complex subunit H2)
- SIRT3 (sirtuin 3)
- GPR107 (G protein-coupled receptor 107)
- BIN1 (bridging integrator 1)
- ZMYM6 (zinc finger MYM-type containing 6)

Decreased expression (98):
LOC257152 SAYSD1 CWF19L1 MUC3B ZBTB44 LYPD1 CD53 EPB41L5 RNPEPL1 ATG2A ST6GALNAC4 KLF3 OBSCN ARHGEF17 RAC3 CRISP2 NDE1 TRAIP BAG4 PRKCD ZNF639 TFAP4 IL1RAPL2 LY6G5C ATAD5
DYRK3 CDK18 C1orf159 CCP110 BST2 PDGFRB FAM30A ZNF76 UCN OPA3 ONECUT2 MMACHC BCL9 MICAL1 SMPD2 ADGRG2 IDI2-AS1 MPDU1 ABTB2 BCL11B FBRS HIRA ARHGEF26 ARHGDIG ZNF85
AGMAT SMA4 ERN2 DGKG ASAP1 GNG3 LCP1 H2AC14 SKA1 VAX2 C1orf21 SLC25A40 PLA2G3 FAM120C KLK5 CYBA COPG2IT1 ZSCAN31 C5AR1 TRMT44 PDLIM2 DGAT1 VN1R1 TARP PMCH
IFI6 ARC COMMD10 KCNMB3 SIGLEC15 HOOK1 NR1D2 POMT2 MEFV TMLHE IKZF5 PLAAT4 GRTP1 TCTN2 ETNK2 KLF7 NKX3-2 TDRD1 GREB1L EML4 FKBP10 H2AC18 GATA4
